Gene set: RNF212
Species: Homo sapiens
Database: Harmonizome dataset LINCS L1000 CMAP CRISPR Knockout Consensus Signatures
Description: ring finger protein 212. This gene encodes a RING finger protein that may function as a ubiquitin ligase. The encoded protein may be involved in meiotic recombination. This gene is located within a linkage disequilibrium block and polymorphisms in this gene may influence recombination rates. Alternate splicing results in multiple transcript variants.[provided by RefSeq, Oct 2010] (NCBI Entrez Gene Database, 285498)
Link: https://ncbi.nlm.nih.gov/gene/285498
Set type: gene perturbation
Association: gene-gene associations by differential expression of gene A following perturbation of gene B
Measurement: gene expression by L1000 assay

Increased expression (249):
GAPDH, SYNGR3, GNAS, S100A10, COCH, TSPAN13, SNHG32, GALNT14, CST3, AGR2, KRT19, ATP5F1E, PCP4, ZNF652, NDUFB5, TIMM22, GRWD1, SERPINA3, SFTPD, GUSBP3, GEM, CYP1A1, CIAO3, CD9, MLF1,
PEG10, CCNI, CCL19, CCNB1IP1, FUCA1, ARL6IP5, TXNDC9, VAMP8, CCNG1, ADK, TRAPPC4, ADCY1, SNRPG, GPRC5A, AREG, IL1RAP, ID3, COMMD8, SSR4, BTF3P11, ATOX1, AMH, MMP7, RPS26, PTTG1,
KYNU, MRPL23, MRPL57, GALNT3, RWDD1, NDUFB1, CXCL13, CEMIP, PARL, MZT2A, DCK, CCR7, TENT5A, CLIC3, IKBKE, NSL1, TIMM8B, PRPF4, MAGEA12, GNAO1, OXLD1, POLG2, PDGFC, TMED3, DNAJC12,
NHS, PITPNC1, TMEM243, DHRS2, ARPC3, HIRA, RPA3, NEU1, CRIPT, PRKCZ, NVL, APOBEC3B, COX7A2, SPIB, KRT18, PRDX4, RPL35A, RARS1, MAL, RPL26L1, IL7R, PSMG2, FOXD1, TZMP1, ID1,
TCL1A, SLC1A1, PMEPA1, DDIT3, CNIH1, CNIH4, LCN2, NSG2, WASHC3, RPS14P3, FAM216A, PUS3, NUDT11, KLRB1, TMEM106B, COX6B1, PFDN4, SKIC8, HDDC2, PDE3B, GEMIN6, ITGAV, MPG, TNFSF4, GPN3,
LEF1, SMYD3, RABIF, LYRM4, POMZP3, RPL15, MAGEA10, ITK, TFF1, COX7A2L, MS4A1, UQCR11, C11orf71, PRSS8, MREG, POLE3, ATP6V1F, G3BP2, PMS2P5, PAX5, SRPRB, CD3D, HACD1, UQCRH, COL2A1,
RPL14, CCL5, CRK, TBL2, RPS6KA3, TPTE, STK39, SUPT3H, OSBPL8, RBM3, NPY, GLB1, LRRC15, KCNJ16, ARMCX3, MYL12B, ARMCX6, TMEM14B, CCK, RIPOR2, MRPL17, PLLP, UFD1, CD7, CADM1,
AKAP7, MAP3K7CL, RPL36, MRPS16, PPA1, MGAT2, METTL5, EVI2A, NR0B1, CDKN3, LIMS1, EIF3F, L1CAM, LCMT1, ATP6V1G1, ZBED8, POLR2I, DLEU1, TNIP1, APRT, LYL1, UBL3, LIMD2, TFPI2, BCAS3,
RPS25, PMS2P3, DEK, PITX1, MRPL40, FAM162A, FOXA2, ARF4, ESR1, EXOSC4, SRCAP, ATP5MG, CNPY3, CLIC1, PRKAR2B, UXT, FASTKD1, PRKD3, CTSD, ACOT9, MMP11, MAGEA1, ARHGAP15, QPCT, RNF6,
EIF3H, GCHFR, TNFRSF12A, CCDC88A, CEACAM6, PLEKHB2, LGALS2, ARPC2, NKX2-1, SORL1, HSPA1A, SEC11A, ODC1, NMU, NFU1, ZNHIT3, CD79A, MMP9, SLC35A3, ATP6V0B, AFP, SDHD, UNC119B, PECR

Decreased expression (250):
PUF60, ZDHHC6, AKAP12, GATM, RNASE1, HPGD, NID1, AZGP1, PALMD, IFI27, PSAT1, SCRIB, GJA1, ADGRL2, PLPP3, NES, CA2, AHNAK2, TUBB2A, ABLIM1, INSR, ANPEP, TMEM176B, CXCL14, KLK6,
GPM6B, ADAMTS5, SLC16A1, PFKFB3, LYVE1, HEATR1, CRYAB, GAS1, SELENOP, MXI1, SLC4A4, C1R, CD36, ID4, F13A1, WWTR1, CH25H, MME, PDE2A, CCN2, PLSCR4, EIF5A, CEACAM1, BHLHE41, MX1,
SPON2, SASH1, CD93, TMEM45A, KLK10, NFATC3, PRKDC, SCGB1D2, PELI1, PCSK5, XPO7, CFH, FSTL1, CASP1, RASIP1, PTPRZ1, IGF1, PLTP, SPTBN1, TACSTD2, PDE4B, DCN, BIN1, DAPK1, NR2F1,
NFIB, HSPA9, SETBP1, PITX3, SELENBP1, SLC43A3, ACKR3, SERPINB5, CPA3, PLA2G2A, FMO1, CSRP2, DAB2, COL3A1, DNAJA3, MYBPC1, SOX9, KLK7, MTUS1, AKR1C3, PLAGL1, CARMIL1, TRAPPC3, CHI3L1, KRT2,
SLF2, SEC14L1, COL14A1, CDH5, TMEM47, IFI16, FHOD3, MAF, APOL1, SEPTIN10, MS4A4A, MCOLN1, STIP1, KIAA0930, C1S, CAPN3, MCAM, CSF2RB, AQP1, TCN1, DHCR24, BAG3, PIR, CASP10, HSD11B1,
P4HB, FCGBP, DAAM2, PLEK, CELSR1, PTPRN2, OGT, SORBS1, ACADVL, KRT1, C1orf115, KCNJ2, AK4, TPM2, BBOX1, GPM6A, DUSP5, PPL, FBLN5, ENPP4, S100A12, EPB41L3, STOM, STON1, A2M,
ANK2, BOP1, EGR3, LAMA4, VDAC1, CFI, AQP3, CXCL6, WDFY3, NAV2, ENPP2, RARRES1, BNC2, RPS6KA2, CP, CHST15, SNCA, MAOB, GLUD2, CALD1, IMPA2, GIMAP4, DYNC1H1, SERPINE2, PBX3,
WLS, GPAA1, ABCA8, AOX1, CCL4, CANX, ALCAM, CLIC5, AQP9, CD209, TYRP1, ARG1, MDFIC, BHMT2, PLXNC1, IL1R1, FBXL7, ENTREP1, SRSF1, NASP, PRUNE2, KLK8, YWHAE, TNS1, KRT23,
SDC1, TNFSF10, DPP4, LTF, WNT5A, FBN1, COXFA4L2, IDE, ACTC1, SERPINB3, CDC42EP4, PLP1, PLIN2, FAR2, FCGR3B, TMEM176A, SERPINB9, ARL4A, TPD52, ITSN1, FCGR2B, TPBG, GSDMD, MMP12, LAPTM5,
ABLIM3, CFHR2, COX7A1, FCGRT, KAZN, COL1A2, EPHX2, RAPSN, PTEN, TCF7L2, ANOS1, GPRC5B, COL4A5, CUL4A, FABP7, HELLS, DACH1, CYP2C18, DSC1, ADH1B, ALDOB, SERPINB4, SEMA3F, JAG2, MXRA5
